Usp28 Np63 Vulnerability Tumour GSE129982 1
Homo sapiens, Enrichr library RNAseq Automatic GEO Signatures Human

Study: GSE129982
Set type: genes differentially expressed between conditions of a GEO RNA-seq study

Up-regulated or higher (250):
AARS1, ABCF2, ACVR1, ADAM8, ADAMTS12, ADRB2, AEN, AGPAT4, AIMP2, AKIRIN1, ALOX12, AMIGO2, AP5B1, ARHGAP24, ARHGEF26, ARL4A, ARSI, ASF1A, ASNS, ATAD3B, ATP2B1, ATP6V0A2, BAG2, BCHE, BDNF,
C11orf24, C12orf75, C2CD2L, CCN1, CCND1, CCNP, CD55, CDC25A, CDC42EP3, CDC6, CDK2AP2, CDKN1A, CEP85L, CFH, CHAC1, CHORDC1, CHUK, CKAP4, CLCN7, CLSPN, COL3A1, COL5A2, COL6A3, COQ10B, CRELD2,
CSF2, CSF3, CSRNP1, CTH, CTPS1, CXCL1, CXCL2, CXCL8, DDIT3, DEGS1, DESI1, DGAT2, DKK1, DKK3, DMD, DNAJB11, DNAJB9, DNAJC3, DUSP4, DUSP6, EIF5A2, ETV4, ETV5, EXO5, FADS3,
FGF2, FOSL1, FST, GADD45A, GBP5, GDA, GDF15, GJA1, GMPPB, GPR176, GSDME, HBEGF, HERPUD1, HEY1, HMGA2, HMGCS1, HOXD8, HSP90B1, HSPA1A, HSPA1B, HSPA5, HSPA8, HTR7, HYOU1, IFI44,
IFI44L, IFI6, IFIT3, IFNB1, IFNL1, IFRD1, IGFL1, IL1A, IL1B, IL36G, INHBE, ITGB5, JUN, KIF17, KIF21A, KLC2, KMT5A, KPNA4, KRT80, LARP1B, LCP1, LIF, LSG1, MAFG, MANF,
MARS1, MFSD2A, MLLT3, MMD, MSTO1, MT2A, MX1, MX2, MYH16, NAMPT, NCF2, NEURL3, NIP7, NOP2, NRG1, NT5E, NUAK1, NUAK2, NUCB2, OAS1, OAS2, ODC1, OSTM1, PACC1, PADI1,
PANX2, PARP12, PDCD2L, PDGFA, PDGFB, PDIA4, PHLDA1, PLK3, PLSCR1, PMAIP1, PNPT1, POLR3G, PORCN, PPID, PPP1R15A, PRMT6, PSAT1, PYCR1, RDH11, RFK, RIGI, RIOX1, RND3, RP11-299H22.3, RP11-343C2.11,
RP11-443P15.2, RPS6KL1, RPSAP52, RRS1, RUNX2, SAA2, SAAL1, SCHIP1, SDC3, SDF2L1, SEC11C, SEMA3B, SEMA7A, SENP5, SERPINB2, SH2D5, SKIL, SLC20A1, SLC27A4, SLC29A1, SLC29A2, SLC33A1, SLC35B1, SLC38A12, SLC43A3,
SMIM12, SNHG32, SNX7, SPAG1, SPCS3, SPDYE10, SPHK1, SPRY4, SQSTM1, SRM, SRP19, SRPRB, SSR3, STEAP1, STK40, STX3, TAF13, TGFA, THSD1, TIGAR, TIMM23B, TMEM171, TMEM38B, TMTC2, TNFAIP3,
TNFRSF12A, TRIM36, TRIML2, TSEN15, TUSC3, TXNDC5, UBE2F, UBLCP1, UGT1A8, VEGFC, WARS1, WDR53, WDR62, WDR75, WNT7A, XBP1, XTBD1, YRDC, ZEB1, ZNF165, ZNF48, ZNF598, ZNF639, ZNF704, ZYX

Down-regulated or lower (250):
CKB, CFI, BCL11A, POMT1, KCNK3, FOXQ1, GLUL, KLK7, BARX2, EGLN3, SPAG4, EPB41L1, PNRC1, TP53AIP1, TMC4, S100A9, POFUT4, RHBDL2, CLU, SLC52A3, TMPRSS4, OBSCN, RALGDS, GJB4, ASAP3,
EDN2, CKMT1B, ADD3, CEL, INPP5D, ZNF71, BCL11B, ST6GALNAC2, PRRT2, ACSL5, RAI1, MXD4, PPFIA4, KRT15, TRIM29, SLC29A3, SLC9A3, HLA-DPA1, BNIP3L, SEMA4B, PADI3, PROM2, KCTD11, RIPK4, ADAMTS15,
UNC5B, AMOT, MEGF6, DEPP1, ADGRL2, CCN5, CA9, KLK8, MNMIP1, ZBTB7C, NXPH4, S100P, MYH14, S100A8, PYROXD2, LIMCH1, HILPDA, PER1, JPH2, MAGED1, CA2, SEMA6B, OLFM4, LDHD, LYNX1,
ELF3, WNT10A, CITED2, ARLN, RBBP8NL, HLA-DRB1, MMP10, SH3BP2, SYNPO, LRG1, TTC22, NPNT, CERS4, AC234582.2, MB, KLK5, CDKN1C, CARHSP1, PTPRA, MXI1, GBP2, ITM2B, IRX3, SECTM1, KRT13,
CD74, ANK3, IL11RA, DOCK11, MUC16, SULF2, TNFSF10, PI4KAP2, KSR1, YPEL3, TXNIP, ZNF362, CPE, LRP1, ARRDC3, VSIR, MT1X, WNT9A, CIITA, SEMA4A, CAMK2N1, HLA-DPB1, MUC1, MPP7, ADGRF1,
C1R, PRICKLE1, KRT3, SOCS2, HLA-DRA, NRN1, SLC47A2, ARHGAP33, S100A7, UPK2, ANPEP, GLIPR2, EFNA3, NTN1, USP28, MPP2, FGFR3, CD70, KRT14, ANO1, EFEMP2, CRISPLD2, WNT4, CP, CCNG2,
NR2F2, TMT1A, RHOV, CDH23, IL6R, ADAMTSL4, LAMA5, HES2, CCBE1, SPNS2, CALB2, MYO15B, SERPINB3, PALM2AKAP2, PAX9, CCL22, TJP3, S100A4, PDCD4, NLRX1, MALL, PTPRH, ALPP, ALDH3A1, TP73,
PBXIP1, PFKFB4, KRT4, RASA4, MUC20, POF1B, MKNK2, HLA-DMB, IDH2, CDK18, PKP1, EIF4E3, PLA2G6, ALDOC, LOXL2, GJB2, PTGES, STING1, RGS16, MINDY1, TSPAN9, ALDH3B2, EPHB3, KRT16P6, TGM1,
AC007325.2, PRODH, CALCOCO1, PREX1, KRT6A, REEP6, VTCN1, SLC27A1, CFB, PLAT, AHNAK2, MST1, CCDC80, OSBPL5, ESPN, TCAF2, PLB1, ZNF395, CNTNAP3B, LSP1, GNAO1, TNNI2, NEBL, HDAC5, ANK1,
NECTIN1, LPIN3, TENM2, CASP14, OLFML2A, GGT6, GPRC5C, TSPAN2, CRACDL, IGFBP3, RAB26, NOTCH3, AGR2, EFNA1, SOCS3, C3, KLK6, NDRG1, PRXL2A, KRT5, ACP5, KLK10, MRC2, BNIP3, CARD14
